Organism: Mus musculus
Source: Enrichr library RummaGEO DrugPerturbations 2025
Set type: genes differentially expressed after treatment with a drug or compound
Resource: https://rummageo.com/

Up-regulated or higher (157):
Abcd2, Ache, Ackr1, Alox5, Ankrd27, Anxa3, Apmap, Arhgap19, Atf3, Atf4, Atp6ap2, Atp6v0c, Atp8b4, Bcl10, Bmx, Bora, Bpnt1, Btg2, Card9, Ccdc180, Ccdc86, Ccr1, Ccr2, Ccrl2, Cd14,
Cd55, Cdkn1a, Cdkn1b, Clec4d, Clec5a, Cpa3, Crbn, Csf2rb, Cst7, Ctsg, Depdc1a, Dhx40, Dmkn, Dnah12, Dnajb4, Dok3, Dram1, DYNLT2, Egr1, Ehd3, F13a1, F2r, F2rl2, Fabp5, Fcer1a,
Fos, Fosb, Frrs1, Gadd45b, Gadd45g, Gata1, Gla, Gp1ba, H2ac25, H3-3B, Hdac1, Hk1, Hk3, Hp, Hs6st2, Hspa13, Hspa5, Hyou1, Ier3, Ifi30, Igsf6, Il1b, Il6, Iqcn, Itga2b,
Klf2, Klf6, Lcn2, Man2b1, Mapk6, Mcf2l, Mchr1, Mfsd2b, Mmp19, Mpo, Msrb1, Mtf1, Myo7a, Narf, Nfkbia, Nfkbiz, Nhsl2, Nkg7, Osm, Pafah2, Papss2, Pcdha6, Pcdhgc3, Pde10a, Pf4,
Pfkp, Phlda1, Pigq, Pik3cd, Pkd1l3, Pmaip1, Ppp1r15a, Pros1, Prss16, Prss57, Cap1, Prtn3, Ptbp3, Ptgs2, Ptp4a2, Rab44, Rasd1, Retsat, Rgs1, Zfp36, Rps27a, Rsu1, Saxo6, Scin, Selp,
Sgk1, Sipa1l1, Slc14a1, Slc26a1, Slc45a3, Slc4a1, Slc7a8, Slpi, Smim3, Snap23, Spty2d1, Srgn, Ssr1, Ssr3, Stom, Susd2, Tfrc, Tgm1, Tifab, Tmed3, Tmem156, Tnf, Tnfaip3, Tnfrsf12a, Trem1,
Trib1, Tuba1a, Tuba8, Vps13c, Zbtb16, Zfp36l1, Zfp691

Down-regulated or lower (285):
Wnk2, Cldn14, Unc5b, Pxdn, Fam240b, Avpr2, Myot, Pcp4l1, Nell2, Bmp6, Vwa2, Pgr, Ms4a14, Casr, Msmp, Ly6k, Grxcr2, Rhobtb3, Adh7, Cimip5, Dpys, Cgnl1, Slc16a12, KIAA1217, Nalf2,
Tacr1, Olah, Rtp2, Bace2, Agxt2, Dsg4, Rsrp1, Trim2, Pkp2, Ttll6, Fezf2, Klf15, Kctd19, Tafa4, Wfdc8, Dbh, Pcp4, Lcn10, Dipk1b, Spata16, Cidec, Cldn4, Fat2, Pcdha3, Adcy10,
Slc18a1, Gabrr3, Jakmip1, Htr2c, Iqcm, Il20, Cdx4, Meis3, Dok6, Vwde, Mdfic, Igf2r, Gpr143, Ptpn13, Dpy19l2, Glb1l3, Dsg2, Colec10, Neu4, Npy5r, Wee2, Sh2b3, Dclk3, Zdbf2, Kank4,
Sytl2, Cyp19a1, Ptgfrn, Pla2g12b, Osbpl5, Camk1d, Gli2, Smco2, Lvrn, Scn1a, Ccser1, Notch1, Tnmd, Niban3, DEFB135, Prok1, Tcfl5, Epb41l3, Ppp2r2b, Cfap46, Ildr1, Ralgds, Zic3, Elavl4, Galntl5,
Klhl42, Nox3, Kank1, Fam135a, Muc4, Mov10l1, Myh13, Ptprb, Sez6l, Pdzk1, Crabp2, Ccr9, Odf1, Pcdh9, Gli3, Prob1, Mmp10, Tprg1, Hhipl1, Dysf, Hhla1, Jchain, Ttc24, Tasor, Lenep,
Vax2, Hhatl, Spdef, Sdc1, Abtb3, Runx1t1, Prr5, Smagp, Snph, Ackr3, Prex1, Tnfsf11, Sox18, Rapgefl1, Itgbl1, Fam3d, Trpa1, Efcab3, Igf1, Itih2, Crybb2, Lsm11, Marveld3, Kcng4, Barhl2,
Mas1, Mpped2, Grm7, Egflam, Tbc1d16, Myh3, Lhx1, Flrt2, Itga9, Rgmb, Mrtfa, Il1rapl2, Tlcd3b, Umodl1, Lep, Wnt10a, Nes, Slc27a2, Rgl1, Clip4, Vrtn, Mapk12, Vwc2l, Mn1, Rpe65,
Fam171a1, Sofu1, Stac2, Slc38a4, Gpx5, Sfrp2, Vangl1, Ros1, Sox15, Sel1l2, Lamp5, Tnfrsf19, Exph5, Igfbp1, Shisa8, Spint1, Ankar, Ttr, Chl1, Tinag, Postn, Tnni3k, Fga, Fxyd1, Large1,
Shisa9, Chp2, Galk2, Fbln1, Ptprk, Kcnq4, Bmpr1a, Dock7, Galnt12, Krt84, Adamtsl2, Vamp1, Myh2, Gpc6, Slc22a6, Atp6v1e2, Blnk, Rnf144a, Kcnc2, Ucp1, Tnfrsf17, Snap25, Wasf1, Steap4, Krt12,
Igfn1, Erich3, Efcab6, Tgm6, Kcnt2, Cyp24a1, Lrrn4, Drc11, Sh3bp5, Mcoln3, Efemp1, Crocc2, Ccnb3, Cspg4, Agmo, Frmpd4, Pcdh8, Pdzrn3, Pdhx, Gabra1, Fam162b, Chst8, Kbtbd12, Phox2b, Krt34,
Cpxm1, Sctr, Dchs1, Klhl34, Dock3, Lpar1, Sh3rf3, Stab2, Cdh15, Stk33, Pcdhac2, Hapln2, Efcc1, Hes3, Prl, Slc7a10, Larp6, Tmco5a, Spata3, Fam241b, Glra1, Dlg5, Styxl2, Krt72, Acan,
Uts2b, Ddx4, Capn13, Gria2, Mettl24, Gas6, ZNF454, Cdon, Lrrc30, Zc3h12d

Set: GSE95771 0 V 3 RUXOLITINIB MOUSE
Study: GSE95771
